Organism: Homo sapiens
Source: Harmonizome dataset Tahoe Therapeutics Tahoe 100M Perturbation Atlas
Set type: drug perturbation
Association: gene-drug perturbation associations by differential expression of gene following drug perturbation
Measurement: gene expression by RNA-seq

Increased expression (100):
SPARC, HSP90AB1, B2M, MT2A, VIM, VEGFA, PABPC1, SERPINE1, SPOCK1, CXCL8, EEF2, RPS8, HIVEP2, PLEKHA4, BNIP3L, RPS3, PTMA, MAP4K4, COPA, VMP1, MSN, IGFBP7, ZSWIM6, RABGEF1, RPS12,
RASA2, TFG, CALM1, TMF1, BRD2, TPM3, LDHA, RPL14, NFE2L1, HSP90AA1, NPM1, UACA, IFI6, EGR1, EFNA5, SQLE, SLC4A7, MMAB, TPM4, TPM2, RAB7A, GPBP1, P4HB, ATP2B1, APLP2,
PGM3, AXL, YBX1, RPS2, COL6A3, ASPH, RPS23, GDI2, RND3, FOSB, FLNB, AKAP9, DNAJC5, SRRM2, XRCC5, NRDC, TMSB4X, PFN1, TNIP1, RPL37A, DCAF13, KTN1, MYO10, FAM107B, TTC17,
CALM2, VCL, HNRNPDL, DLG1, SET, SUCO, TRIP12, RPS17, PDLIM5, TOP2A, RPL18, RPL7A, SLC25A32, CCNY, RPL3, GLS2, COL6A1, TBC1D23, SRRM1, RPL36, ARF4, MED13L, CSPP1, SOX9, TMEM165

Decreased expression (100):
- FN1 (fibronectin 1)
- HSPA5 (heat shock protein family A (Hsp70) member 5)
- COL1A1 (collagen type I alpha 1 chain)
- NDRG1 (N-myc downstream regulated 1)
- TRIO (trio Rho guanine nucleotide exchange factor)
- GAPDH (glyceraldehyde-3-phosphate dehydrogenase)
- AHNAK (AHNAK nucleoprotein)
- LOXL2 (lysyl oxidase like 2)
- F3 (coagulation factor III, tissue factor)
- TIMP3 (TIMP metallopeptidase inhibitor 3)
- TGFBI (transforming growth factor beta induced)
- COL1A2 (collagen type I alpha 2 chain)
- IER3 (immediate early response 3)
- CD44 (CD44 molecule (IN blood group))
- COL5A1 (collagen type V alpha 1 chain)
- PSD3 (pleckstrin and Sec7 domain containing 3)
- IGFBP3 (insulin like growth factor binding protein 3)
- RRBP1 (ribosome binding protein 1)
- PRELID2 (PRELI domain containing 2)
- LMAN1 (lectin, mannose binding 1)
- SERPINE2 (serpin family E member 2)
- ACTG1 (actin gamma 1)
- PAPPA (pappalysin 1)
- NAMPT (nicotinamide phosphoribosyltransferase)
- PLOD2 (procollagen-lysine,2-oxoglutarate 5-dioxygenase 2)
- ATP13A3 (ATPase 13A3)
- YWHAZ (tyrosine 3-monooxygenase/tryptophan 5-monooxygenase activation protein zeta)
- FNDC3B (fibronectin type III domain containing 3B)
- DST (dystonin)
- EXT1 (exostosin glycosyltransferase 1)
- TMSB10 (thymosin beta 10)
- TRPS1 (transcriptional repressor GATA binding 1)
- FBN1 (fibrillin 1)
- DPYD (dihydropyrimidine dehydrogenase)
- CANX (calnexin)
- COL6A2 (collagen type VI alpha 2 chain)
- SEMA5A (semaphorin 5A)
- SLC39A14 (solute carrier family 39 member 14)
- PDE4D (phosphodiesterase 4D)
- ZFPM2 (zinc finger protein, FOG family member 2)
- CAVIN1 (caveolae associated protein 1)
- PGK1 (phosphoglycerate kinase 1)
- MAML2 (mastermind like transcriptional coactivator 2)
- ZBTB20 (zinc finger and BTB domain containing 20)
- ANXA2 (annexin A2)
- SOD2 (superoxide dismutase 2)
- ITGA5 (integrin subunit alpha 5)
- RAD21 (RAD21 cohesin complex component)
- ADAMTS6 (ADAM metallopeptidase with thrombospondin type 1 motif 6)
- P4HA2 (prolyl 4-hydroxylase subunit alpha 2)
- H1-0 (H1.0 linker histone)
- CADM1 (cell adhesion molecule 1)
- MYH9 (myosin heavy chain 9)
- ATXN1 (ataxin 1)
- NREP (neuronal regeneration related protein)
- PARP14 (poly(ADP-ribose) polymerase family member 14)
- GRB10 (growth factor receptor bound protein 10)
- CTSB (cathepsin B)
- MAP1B (microtubule associated protein 1B)
- KLF6 (KLF transcription factor 6)
- POSTN (periostin)
- CNTN5 (contactin 5)
- RPL35A (ribosomal protein L35a)
- GLIS3 (GLIS family zinc finger 3)
- TRAM2 (translocation associated membrane protein 2)
- RBMS3 (RNA binding motif single stranded interacting protein 3)
- DPYSL3 (dihydropyrimidinase like 3)
- MAP4 (microtubule associated protein 4)
- TPT1 (tumor protein, translationally-controlled 1)
- DCBLD2 (discoidin, CUB and LCCL domain containing 2)
- WSB1 (WD repeat and SOCS box containing 1)
- GPC6 (glypican 6)
- FOXP1 (forkhead box P1)
- MARCKS (myristoylated alanine rich protein kinase C substrate)
- ABCA1 (ATP binding cassette subfamily A member 1)
- KLF7 (KLF transcription factor 7)
- ARHGAP35 (Rho GTPase activating protein 35)
- RUNX1 (RUNX family transcription factor 1)
- PXDN (peroxidasin)
- ALCAM (activated leukocyte cell adhesion molecule)
- SH3PXD2B (SH3 and PX domains 2B)
- LTBP1 (latent transforming growth factor beta binding protein 1)
- COL4A2 (collagen type IV alpha 2 chain)
- ENO1 (enolase 1)
- ARL4C (ARF like GTPase 4C)
- SLC24A3 (solute carrier family 24 member 3)
- FYN (FYN proto-oncogene, Src family tyrosine kinase)
- CALD1 (caldesmon 1)
- PIEZO2 (piezo type mechanosensitive ion channel component 2)
- FKBP10 (FKBP prolyl isomerase 10)
- PJA2 (praja ring finger ubiquitin ligase 2)
- PFKP (phosphofructokinase, platelet)
- ELL2 (elongation factor for RNA polymerase II 2)
- ZFHX3 (zinc finger homeobox 3)
- TRAM1 (translocation associated membrane protein 1)
- ZEB2 (zinc finger E-box binding homeobox 2)
- TENM1 (teneurin transmembrane protein 1)
- GRIK5 (glutamate ionotropic receptor kainate type subunit 5)
- CAV1 (caveolin 1)
- UGDH (UDP-glucose 6-dehydrogenase)

Set: Pentamidine (isethionate)_HS-578T
Pentamidine (isethionate) perturbation in HS-578T cell line (Tahoe Therapeutics)
